Set: NOTCH2
Species: Homo sapiens
Database: Harmonizome dataset LINCS L1000 CMAP CRISPR Knockout Consensus Signatures
Description: notch 2. This gene encodes a member of the Notch family. Members of this Type 1 transmembrane protein family share structural characteristics including an extracellular domain consisting of multiple epidermal growth factor-like (EGF) repeats, and an intracellular domain consisting of multiple, different domain types. Notch family members play a role in a variety of developmental processes by controlling cell fate decisions. The Notch signaling network is an evolutionarily conserved intercellular signaling pathway which regulates interactions between physically adjacent cells. In Drosophilia, notch interaction with its cell-bound ligands (delta, serrate) establishes an intercellular signaling pathway that plays a key role in development. Homologues of the notch-ligands have also been identified in human, but precise interactions between these ligands and the human notch homologues remain to be determined. This protein is cleaved in the trans-Golgi network, and presented on the cell surface as a heterodimer. This protein functions as a receptor for membrane bound ligands, and may play a role in vascular, renal and hepatic development. Two transcript variants encoding different isoforms have been found for this gene. [provided by RefSeq, Jan 2011] (NCBI Entrez Gene Database, 4853)
Link: https://ncbi.nlm.nih.gov/gene/4853
Set type: gene perturbation
Association: gene-gene associations by differential expression of gene A following perturbation of gene B
Measurement: gene expression by L1000 assay

Increased expression (250):
COG7 S100P NEBL TFF1 LTF IFI27 AOC1 TCN1 RARRES1 AREG HLA-DQA1 ID1 CAPN3 LGALS3BP INHBA SLPI LCN2 OXA1L GPX2 GPRC5A FERMT1 FAM107A TACSTD2 ISG20 KRT5
RGS1 CDH1 CTSS TSPAN1 TATDN2 FAM171A1 IL2RG ABAT PADI2 TNFAIP3 TARP KRT14 CYBA CASP10 ANXA3 RGS10 FXYD3 FABP7 SERPINB5 LAMC2 FCGBP ALOX5AP FXYD5 ITM2C ADD3
ZFP36L2 SPOCK2 KLF5 TP53I3 TRIM29 PALLD PROS1 DIPK1A LGALS13 RCAN1 TRIM16 MSRB2 PTPRN2 FBLN5 LXN MUC5AC CEBPD GPX1 THBS2 ANXA6 MSMB THBS1 CES1 ID3 DHRS2
TMEM176A AGT SDC1 SMAGP ALCAM ITGB4 TJP2 RBM34 PYCARD SLC2A5 SLA ACP5 SLC35D2 CNTN1 PLAUR KRT6B CCN2 KRT6A TNNC1 ECM1 CXCL12 MX1 TPPP3 CLIC3 UBE2L6
ACTA2 RNASET2 PSCA TADA2A TRIP6 MSLN NQO1 CRELD2 CLTB ALDH3A1 NT5E OPTN IFIT1 PRTN3 NPIPB3 LAPTM5 S100A14 RIPK2 SFRP4 TM9SF3 NPC2 CFB AKR1C2 ASAP2 PAN2
INAVA CEACAM6 WIPI1 WASHC4 HTRA1 PCSK1N IFI6 HSD11B2 CAPG NMRK1 PODXL IVNS1ABP HBEGF FOSL2 ESRP1 CFDP1 LGALS9 BBOX1 BPI ARPC1B PRPF4 DDX60 SELPLG CH25H TLK2
RELB CAST PLLP PUF60 MXRA7 JMJD6 TICAM1 IFITM2 RNASE6 TDRD7 NRCAM C3AR1 BCAS1 SPATS2L RIGI SERPINA1 PIP5K1B ZNF185 ITGAM FGF1 SUGCT OAS2 CHP1 PNMA2 CD74
MAP7 IRS2 STOM ISLR SLC4A4 NBL1 HERC6 PTP4A1 NTRK2 TIMM17B RTP4 GNAL IFI35 PERP RNF167 BCL2A1 FGFBP1 KCNAB2 IFITM1 OAS1 HSP90AA1 KCNJ15 CEL ALDH1A1 IGFBP6
NKG7 PDIA6 EVI2A PHYH SEMA4D TSPAN8 SH3BGR CEACAM1 TPBG PDE4B PTGER4 ANG GZMK HAUS4 IFRD2 TRH PEBP1 PTPRD DKK3 CDC20 SLAMF7 ABLIM1 CTSD DPEP1 DNAJC7
C3 SEMA3B SLC5A6 TRAF3IP2 CXCR4 SLC2A10 KCNQ1 OLR1 CD38 IFI44L ACAT1 CDH3 OTULINL CLDN8 SLC2A3 IRF1 CDK18 PCNA KIF1C ATRAID C1orf54 BAMBI SLC15A2 EML2 AK1

Decreased expression (249):
SSBP2, CLU, SELENOP, DCLK1, CNN3, PANK3, DNAJA3, SCGB2A2, ARHGAP29, SCGB1D2, TMSB15A, ATP6V1D, FGFR1, IGFBP1, GARS1, NTS, CD36, SMARCA1, ARG2, TCTA, STAT3, HOXC6, CITED2, CDKN2C, CCNG2,
CPB1, SYBU, DMTF1, OLFM1, GAPDH, CHAC1, BTBD3, SCAF4, CADM1, CTNND1, GUSBP3, WT1, GABRE, CHN1, CBX6, RGS13, MB, KCNK3, UCP2, CYB5A, TIMM22, MS4A1, NDP, CD40, SLC3A1,
GNA11, TBL1XR1, PMP22, CSAD, ESR1, VAMP1, RUFY2, HCRT, ORC1, CTSA, PRP4K, E2F8, DEGS1, CHI3L1, RAPSN, CST6, H2BC5, SERPING1, MAN2A1, SST, RAD51AP1, SKIC2, SPC25, FABP6, TSC22D1,
FBXO5, ARNT2, DNMT3A, MPPED2, RRS1, SPRY1, FAM13B, APOB, HAUS3, TSPO, GYG2, DHRS11, ST6GALNAC5, PPP1R3C, EDNRB, EGLN3, VTCN1, NBEA, BCHE, MPHOSPH9, MAOA, GSTT1, HS2ST1, STC2, SPON2,
RAI2, PCGF3, PLA1A, ZNF304, CROCCP2, ACKR1, CRABP2, MYBL1, MGLL, TENT4A, FADS1, EPHX1, EDRF1, LRP8, FASTKD3, COL3A1, CHKB, CELF1, REG1B, KIF18A, DEFA5, FAM13A, H1-2, HAPLN1, LIMCH1,
RGS3, BAD, SHROOM2, CPS1, SC5D, AKR1B1, QPCT, MMP2, ZFP36L1, EFR3A, LGR4, SERPINB9, SUV39H1, TFPI2, LUC7L3, G0S2, P4HB, TXLNA, ARHGEF40, ZKSCAN7, PRKAR2B, CHST1, C1orf115, CCL19, ZBTB20,
SAXO6, OGT, EZR, FBXO3, MAP3K7CL, AKAP7, CREBZF, ACADVL, KIF23, ACSL4, PTGS2, ASPH, NDUFB6, FADS3, EFNA5, HS3ST1, MRPL49, TFRC, GPAA1, NRN1, PRKAR1A, FAM193A, PAEP, PAFAH1B1, LMO2,
OTUD3, HMGN5, RACGAP1, RBM26, YEATS4, RBX1, DNMT1, ATP6V1A, ARGLU1, CD99, SRP9, REG3A, FZD2, RUFY3, FUBP1, FOXF1, FNBP1L, MECP2, ARB2A, ATP5ME, HOXD1, TUSC3, SLC30A1, NHLRC2, GNG11,
KPNA6, SDC3, YTHDC2, SCAF11, GAL, LOX, ALDH1A2, DICER1, CNOT4, SRC, SAC3D1, SUB1, SPINK2, PSPH, PIGG, SLC33A1, ABCC4, PRAME, SEPHS2, JADE1, ZNF83, AADAC, VPS13A, INHBB, ADIPOQ,
ZNF12, SLC17A7, ZNF711, TMEM70, ATP8A2, CSRP3, TTTY15, APOA1, LOXL1, SHCBP1, ZNF551, MREG, TCEAL9, KLF3-AS1, HTR3A, NVL, ELOC, SETMAR, RNASE1, WWC3, FTH1, INPP5A, OBSL1, EML3
